# PPARA KO MOUSE GSE6864 CREEDSID GENE 1371 UP

Organism: Mus musculus (genes given as human orthologs)
Source: ChEA3 benchmark signatures
Content: genes that go up after a single transcription factor is knocked out, knocked down or overexpressed (GEO study)

Genes (209):
AADAC, ABCD3, ABHD17A, ABHD3, ABHD6, ACAA2, ACAD11, ACADL, ACADVL, ACE, ACO1, ACOT8, ACOX1, ACTG1, ACTG2, ADA, ADH1A, ADIPOR2, ADTRP, AHCYL2, ALDH1B1, ALDH3A2, ALDOB, ANPEP, AQP1,
ARG2, ASPA, ATP5MF, ATP5PF, AZIN1, BPNT1, CALR, CASP6, CASP7, CAT, CBR1, CCL5, CD24, CD36, CD52, CD74, CDA, CELA3B, CHCHD2, CHDH, CLCA3P, CLDN15, COX5A, CPT2, CREB3L3,
CROT, CST3, CTNNB1, CTRB1, CYB5R3, CYCS, DBI, DBP, DDX17, DEFA4, DEFA5, DHRS4, DNASE1, ECH1, ECI1, ECI2, EEF1A1, EEF1B2, EGLN3, EIF4A1, EIF4A2, ENPP3, EPHX2, ERBB3, ERO1A,
ETFA, ETFB, ETFDH, FABP1, FABP2, FBP1, FBP2, FMO5, FUT8, GDPD3, GLO1, GPX1, GPX2, GZMA, GZMB, HADHA, HADHB, HMGCS2, HSD17B11, HSD17B4, HSP90B1, HSPA5, HSPA8, HSPD1, IDH1,
IGKJ1, IMPA1, ITLN1, JCHAIN, KCTD12, KDELR2, KLF5, LAP3, LPGAT1, MAOA, MDH1, MDH2, ME1, MGST1, MME, MMP7, MPTX1, MS4A10, MYH9, NEAT1, NFE2L2, NPTN, OGDH, PABPC1, PANK3,
PAPSS2, PDCL3, PGAM1, PIGR, PLIN2, PNLIPRP2, POR, PPIA, PRDX1, PRR15, PRSS2, PRSS3P1, PRXL2A, PSMB8, PSME2, PTGR1, PTPRC, RAB1A, RAB30, RAB9A, RBP2, REG4, RETSAT, RFK, RHOB,
RNASE4, RPL10, RPL10A, RPL12, RPL13, RPL19, RPL23A, RPL26, RPL27A, RPL28, RPL35A, RPL36A, RPL39, RPL7, RPLP0, RPLP2, RPS15, RPS15A, RPS17, RPS2, RPS20, RPS23, RPS25, RPS28, RPS29,
RPS7, SACM1L, SCIN, SCO2, SCP2, SEC14L2, SELENOP, SEPHS2, SERP1, SFXN1, SLC13A2, SLC25A15, SLC25A20, SLC27A2, SLC27A4, SLC2A2, SLC2A5, SLC5A1, SLC7A7, SOD1, SRGN, SRSF1, STARD4, STT3B, SUCLG1,
SUSD2, TM4SF4, TM9SF2, TPT1, TREH, UGT1A10, VNN1, XDH, ZBED5
